CB-59-ZX97_10uM
Homo sapiens, Harmonizome dataset NIBR DRUG-seq U2OS MoA Box Gene Expression Profiles

Dose=10uM (Novartis)

Set type: drug perturbation
Association: gene-drug perturbation associations by differential expression of gene following drug perturbation
Measurement: gene expression by RNA-seq

Increased expression (69):
TIMP1 CCL26 KRT18 ATP6V0B NNMT MC5R MYL12A MRPL13 TGM2 BLVRB S100A2 MYL12B C11orf24 RPL28 CCDC85B RPS18 VIM RHOG PRR20G NDUFS4 TMEM160 RPL7A CLDN1 FBXO32 DMKN
PLAUR CLTB SHE DNPEP MRPL51 ID3 NAA38 TMEM147 S100A9 SH3D19 DDTL NDUFS8 TMEM205 TUBA1B PSME2 PSMB3 GSTP1 EEF1D DCXR PSMG3 NBEAL1 RPL8 RPL34 ALPL IGFBP7
ELP6 APRT RPL32 TUBA1A ECI1 HAPLN1 RPL31 RPSA ETV7 NDUFA6 RPL22L1 PPDPF VEGFB IL11 MMP3 SCG5 EIF4EBP1 CSNK2B NAXE

Decreased expression (59):
S100A10, TAGLN, NFKBIA, MFAP2, KRT17, HSPA1A, FSCN1, KRT81, TMSB4X, CLIC1, KRT75, TPM1, CALB2, PCLO, GLS2, SPARC, CXCL14, GADD45B, PRDX1, FHL2, TXNRD2, MARCKSL1, SNX5, ANXA2, DTYMK,
SFTPA2, KRT15, LRRC37B, F2R, C19orf33, CRYAB, FBXO2, MYL2, RHOA, HNRNPD, RBP1, HDGF, NONO, CTNNA1, PDLIM1, CPA4, ACOT7, AHNAK2, KRT8, CCDC167, POTEF, ATP1B1, PLOD1, ID1, METRNL,
MT1E, AP2M1, TMEM158, KIF17, NRM, CLU, ECT2, HNRNPA2B1, TMEM184C
